# CPC005 A549 6H-pepstatin a-10.0

Organism: Homo sapiens
Source: Enrichr library LINCS L1000 Chem Pert
Set type: genes differentially expressed after treatment with a drug or compound
Resource: https://clue.io/

Up-regulated or higher (35):
NFATC3 CEP76 IL17RB PLSCR4 DSP CUL9 PLEKHH3 ATP2B2 APLNR TANK MEAK7 HNF4A LEF1 HSPA13 NSUN5P1 CHD3 GNL3L SPICE1 ABHD2 CDV3 CD320 IFNA2 LHX1 PEA15 GPATCH8
ECHDC1 HNRNPDL KIAA0319L PTMA IFT122 ILK SNX6 BBIP1 EID1 NUDT7

Down-regulated or lower (52):
AFF1, AGXT, APBA1, APEH, AREG, ARHGEF18, ARHGEF6, ARIH1, ATF4, ATP6V0C, BEX4, BMP10, BMP15, BPESC1, C1orf35, CD7, CDC14A, CDH2, CDK16, CLDN15, COL8A1, CPN2, CYP51A1, DDR2, DMWD,
DNAJC6, EPOR, ERG, ERG28, GFPT1, GK2, IPO13, LOC644450, MAP2K2, MTMR7, NCR3, NPEPL1, OGDH, PTGDR, PVR, RAP1GAP, REEP4, RPA1, RREB1, SESN1, SLC14A2, TCF12, UGGT1, WNT7A, WSB2,
XK, XPNPEP2
